Gene set: BRD-K67632894
Species: Homo sapiens
Database: Harmonizome dataset LINCS L1000 CMAP Chemical Perturbation Consensus Signatures
Set type: small molecule perturbation
Association: gene-small molecule associations by differential expression of gene following small molecule perturbation
Measurement: gene expression by L1000 assay

Increased expression (229):
KLHL21, HDAC5, RNF103, TM9SF2, SLC7A5, ATG2A, TSPYL2, EGR3, HYOU1, RGS2, TBC1D17, DNAJB1, ING1, NR4A1, BTF3P11, EEIG1, SLC39A14, TRIM26, BRPF1, FAM53C, TRIB1, CEMIP2, FXR2, SRF, ZFAND5,
NXF1, HDLBP, FOXO4, MCOLN1, MARK4, EGR1, SLC43A1, SERPINE2, SUSD6, DUSP8, UBE2Q1, CRY2, H2BC21, NRDC, CALCOCO1, HECA, AKAP13, GMDS, KIAA0513, PRDM2, CLSTN1, NOL3, DMWD, ATG9A, SLC9A1,
KLHL25, DHCR7, MEF2D, TUFT1, KDM5C, CTH, UBAP2, USP9X, RMND5A, MARCHF8, MTMR14, PLEKHB2, NDEL1, ATP6V0A1, ULK1, PLEKHM1, AOC2, PIP5K1C, CLCNKB, ASIC3, KLHL24, C5AR1, CSRNP2, UBA1, TIAM1,
MAST3, DYRK1A, ACBD3, MMP3, GRN, TTC3, UGDH, ATG13, FAM117A, BIK, MMP1, PAPSS2, DGKD, NMNAT2, GSK3B, FOXO3, PRG3, RPL7A, DDX24, YARS1, AARS1, WAPL, TRIM28, TBC1D4, WDTC1,
PLEKHM2, RGS16, DEPP1, SCAMP5, BAG6, WARS1, CLC, ZNF263, RORA, CBLB, ZDHHC7, ATOSB, SYNE2, PFKFB3, SBF1, DIAPH2, COQ8A, CCPG1, ATP13A2, KLHL18, MAPKAPK2, BAG3, TATDN2, DNAJC3, JAK1,
SLC3A2, DVL3, RNF123, HBEGF, ATP6V1A, MAP2K3, MAP1LC3B, PPP2R5B, GFPT2, LEFTY1, UBE2O, SPAG9, CDIPT, MICB, PPP6R1, SNRNP200, MKNK2, SETX, SYNE1, GCC1, KDM2A, AFF1, PLXNA2, SLC1A5, ASB6,
SRPRA, NPTN, ATG4B, DUSP9, MLXIP, GLG1, LSS, ZNF862, NDRG1, MEF2A, VGLL4, XBP1, P4HA2, AHSA1, CUL3, FOSB, GADD45B, DNAJB4, INSR, KDM4A, SF3B3, PPP1R10, TNIP1, WASL, NAA50,
JUP, HAS1, NCDN, CHKA, HERC1, CRELD2, AKAP17A, HECTD3, GOT1, ZNF331, IFRD1, TOB2, MIR22HG, SND1, SARAF, PHF21A, BICRA, RBBP6, TRIP12, KCTD13, UBE4B, WAC, RANBP10, PLA2G15, GYS1,
ZRSR2, HMGXB3, MAP2K1, ZNF473, TBC1D10B, GABARAPL1, KHSRP, ATF7IP, AMPD2, WDR37, ASNS, RND1, SAFB2, SLC25A44, CNNM4, ADIPOR2, FBXO46, CEBPB, NKRF, ELMO1, SUN1, GPR137B, YY1AP1, RPS6KA2, WDR26,
ZNF574, CARS1, CNOT4, CYTH2

Decreased expression (189):
RPL39L, POLE2, RBM3, DPH5, OSGEPL1, CYREN, OGFOD3, OXLD1, TUSC3, PHC3, UBA3, FBN2, STEAP1B, ENTPD1, UCK2, CASP8, KLF5, AGK, RMND1, KDM8, RBX1, PAAF1, RBPJL, SH2D4A, DDT,
METTL8, FANCE, IGF2BP3, MRPL48, PDE3A, ASB13, NPY6RP, LPAR1, IFNA6, SKIC8, FASTKD2, POT1, TMEM14A, HOXB7, RXYLT1, ESPN, OR5I1, ROR2, GINS1, EMID1, COA4, TRMT13, S100A2, PXMP2, MRPL9,
TMEM185B, CCR8, APOBEC3C, RANBP17, HAUS4, ATF1, COQ9, COQ3, RAD51D, YEATS4, GNG10, MRPS7, NUBP1, UBL4A, KCNC3, SLC25A24, RANBP1, GSTK1, ZNF652, CWF19L1, PSG1, PSMD7, UMPS, MCRS1, HLA-DRA,
PCBD1, EVA1B, WARS2, MRPL24, MRPL17, NT5C, IL2RA, USE1, HLA-DPA1, LSM4, COMMD10, DUSP12, TRMU, CYTL1, SIX3, GPR20, GSTT2, LINC00472, COPS6, ERCC8, PSMB10, HEMK1, MRPS27, DHODH, NUP54,
SLC35H1, NIPSNAP2, LARP7, TRIM48, ANTKMT, ECI1, PDLIM1, FN3KRP, LAMTOR5, PTPRCAP, CYBC1, TARS2, PMF1, FAM86C1P, DMAC2L, ARHGAP15, FADD, RASL12, GATB, BCL2L10, TRIOBP, CD58, SCN5A, DNAJC17, REV3L,
ZNF33B, MRPL34, CD63, MRTO4, SNUPN, PLAAT4, TAPT1, MRPL58, PAX2, METAP1, MRPS22, NME6, HAUS7, SNRPE, FGF20, NUP37, CZIB, DCHS2, MRPS33, ALG8, LSM2, ERAP2, EEF2KMT, NAE1, MAPK9,
TMEM223, CDC7, FZD10, C1GALT1C1, MRPS18B, PSMA2, MTX2, MRPL3, TRMT61B, MECOM, PHB1, RNASEH2A, DDX52, MYCBP, ERH, PLA2G4A, PRIM1, TSR3, ZNF221, SNRNP40, CRYZL1, QSER1, QTGAL, OSGEP, GLTP,
NIF3L1, FCAR, SLC25A12, HTN1, TBC1D2, LYRM2, VRK2, FGGY, MELK, TNR, ATRAID, LY6E, MRPL11, RALGPS2
